Gene set: CPC005 PC3 6H-nsc 23766-10.0
Species: Homo sapiens
Database: Enrichr library LINCS L1000 Chem Pert
Set type: genes differentially expressed after treatment with a drug or compound
Resource: https://clue.io/

Up-regulated or higher (10):
BTNL2, CASP6, CD7, DDX19A, LLPH, MBNL1, NTRK2, PTK2B, ZNF821, ZNF83

Down-regulated or lower (6):
- ATF1 (activating transcription factor 1)
- C2orf72 (chromosome 2 open reading frame 72)
- EHMT1 (euchromatic histone lysine methyltransferase 1)
- GP2 (glycoprotein 2)
- IGHA1 (immunoglobulin heavy constant alpha 1)
- UFM1 (ubiquitin fold modifier 1)
